Organism: Homo sapiens
Source: Harmonizome dataset Tahoe Therapeutics Tahoe 100M Perturbation Atlas
Set type: drug perturbation
Association: gene-drug perturbation associations by differential expression of gene following drug perturbation
Measurement: gene expression by RNA-seq

Increased expression (100):
EGFR, TXNRD1, ERO1A, GPRC5A, GCLC, EFNA5, LRP1B, PDE4D, CES1, RNF213, FAM13A, PTPRM, NAMPT, DOCK5, RICTOR, SHANK2, AGAP1, SMAD3, VOPP1, AHNAK, NCOA3, HNRNPU, IGFBP3, LIMCH1, RNF145,
TNS3, BIRC3, AFF1, SEMA4B, RAB10, LGALS12, TMEM165, LPP, TMTC2, ERRFI1, AKR1C1, LRBA, PM20D1, MAML3, ANKRD10, TBC1D22A, TBC1D8, SLMAP, PITPNC1, YWHAZ, EGLN3, SMYD3, CP, BMPR2, RIN2,
SCD, NRIP1, PLOD2, IGF1R, FNDC3B, CCSER1, PARP14, GRAMD1B, DSPP, DENND5B, FOXP1, ZMYND8, PPP2R2A, RERE, KCMF1, ROBO1, RALGAPA2, USP34, MED13L, TRIM56, MGST1, STRN3, MX1, YEATS2, LMO7,
CEACAM6, ARHGAP32, PARD3, TBC1D5, DHX15, PRKCA, MYOF, RIMS2, MBNL1, SEMA3C, STAT1, RAD51B, HELZ, SRGAP1, JMJD1C, EYA2, P4HA1, TMEM45B, NR3C1, ADAR, PTPRJ, ARID2, PER2, PUM2, PBX1

Decreased expression (100):
- GAPDH (glyceraldehyde-3-phosphate dehydrogenase)
- MT2A (metallothionein 2A)
- UBC (ubiquitin C)
- TMSB10 (thymosin beta 10)
- CXCL8 (C-X-C motif chemokine ligand 8)
- FTL (ferritin light chain)
- LDHA (lactate dehydrogenase A)
- HSP90B1 (heat shock protein 90 beta family member 1)
- TPT1 (tumor protein, translationally-controlled 1)
- ACTG1 (actin gamma 1)
- LAMC2 (laminin subunit gamma 2)
- RPS27A (ribosomal protein S27a)
- CALM1 (calmodulin 1)
- SEC61G (SEC61 translocon subunit gamma)
- ENO1 (enolase 1)
- LOC112694756 (uncharaterized LOC112694756)
- RPS3 (ribosomal protein S3)
- S100A10 (S100 calcium binding protein A10)
- MCL1 (MCL1 apoptosis regulator, BCL2 family member)
- EGR1 (early growth response 1)
- PHLDA1 (pleckstrin homology like domain family A member 1)
- MYL12A (myosin light chain 12A)
- AREG (amphiregulin)
- PTMA (prothymosin alpha)
- RPL37A (ribosomal protein L37a)
- POTEF (POTE ankyrin domain family member F)
- NSUN6 (NOP2/Sun RNA methyltransferase 6)
- STC1 (stanniocalcin 1)
- BLZF1 (basic leucine zipper nuclear factor 1)
- NDRG1 (N-myc downstream regulated 1)
- RPL11 (ribosomal protein L11)
- MKNK2 (MAPK interacting serine/threonine kinase 2)
- RAB7A (RAB7A, member RAS oncogene family)
- ABL2 (ABL proto-oncogene 2, non-receptor tyrosine kinase)
- ITGB1 (integrin subunit beta 1)
- RPL12 (ribosomal protein L12)
- RPLP1 (ribosomal protein lateral stalk subunit P1)
- RPS8 (ribosomal protein S8)
- LAMA4 (laminin subunit alpha 4)
- PHLDB2 (pleckstrin homology like domain family B member 2)
- SPAG9 (sperm associated antigen 9)
- HSP90AA1 (heat shock protein 90 alpha family class A member 1)
- RPL31 (ribosomal protein L31)
- PKM (pyruvate kinase M1/2)
- RABGEF1 (RAB guanine nucleotide exchange factor 1)
- ANKRD12 (ankyrin repeat domain 12)
- RPS12 (ribosomal protein S12)
- ARPC2 (actin related protein 2/3 complex subunit 2)
- BTG1 (BTG anti-proliferation factor 1)
- EIF1 (eukaryotic translation initiation factor 1)
- MT1X (metallothionein 1X)
- PTGS2 (prostaglandin-endoperoxide synthase 2)
- SPDYA (speedy/RINGO cell cycle regulator family member A)
- RPS25 (ribosomal protein S25)
- RPL30 (ribosomal protein L30)
- MKI67 (marker of proliferation Ki-67)
- RPL23 (ribosomal protein L23)
- RPS24 (ribosomal protein S24)
- LOC102724023 (glutamine amidotransferase class 1 domain containing 3B)
- IER3 (immediate early response 3)
- RTN4 (reticulon 4)
- HMGA1 (high mobility group AT-hook 1)
- RPL9 (ribosomal protein L9)
- CSTB (cystatin B)
- COXFA4L3 (cytochrome c oxidase associated subunit FA4L3)
- GSK3B (glycogen synthase kinase 3 beta)
- TPM4 (tropomyosin 4)
- PABPC1 (poly(A) binding protein cytoplasmic 1)
- ARIH1 (ariadne RBR E3 ubiquitin protein ligase 1)
- RPLP0 (ribosomal protein lateral stalk subunit P0)
- S100A11 (S100 calcium binding protein A11)
- HSPA5 (heat shock protein family A (Hsp70) member 5)
- RPS17 (ribosomal protein S17)
- EEF2 (eukaryotic translation elongation factor 2)
- LANCL2 (LanC like glutathione S-transferase 2)
- AKAP12 (A-kinase anchoring protein 12)
- NUCKS1 (nuclear casein kinase and cyclin dependent kinase substrate 1)
- PFN1 (profilin 1)
- ARL6IP1 (ARL6 interacting reticulophagy regulator 1)
- UQCRB (ubiquinol-cytochrome c reductase binding protein)
- EIF4A1 (eukaryotic translation initiation factor 4A1)
- GSTP1 (glutathione S-transferase pi 1)
- WDR1 (WD repeat domain 1)
- MYL12B (myosin light chain 12B)
- PCBP2 (poly(rC) binding protein 2)
- VCL (vinculin)
- RPL19 (ribosomal protein L19)
- DOCK4 (dedicator of cytokinesis 4)
- CAV2 (caveolin 2)
- CCNI (cyclin I)
- RPS4X (ribosomal protein S4 X-linked)
- RPS19 (ribosomal protein S19)
- RPLP2 (ribosomal protein lateral stalk subunit P2)
- RPS23 (ribosomal protein S23)
- RPL8 (ribosomal protein L8)
- RPL36A (ribosomal protein L36a)
- YWHAB (tyrosine 3-monooxygenase/tryptophan 5-monooxygenase activation protein beta)
- SLC25A5 (solute carrier family 25 member 5)
- ATP2B1 (ATPase plasma membrane Ca2+ transporting 1)
- RBM25 (RNA binding motif protein 25)

Set: Entecavir (monohydrate)_NCI-H1573
Entecavir (monohydrate) perturbation in NCI-H1573 cell line (Tahoe Therapeutics)
